JAK1 knockdown human GSE37012 sample 1936
Homo sapiens, Enrichr library Gene Perturbations from GEO

Study: GSE37012
Set type: genes differentially expressed after knockdown, knockout, mutation or overexpression of the named gene
Resource: http://www.ncbi.nlm.nih.gov/geo/

Up-regulated or higher (305):
ABCE1, ACADVL, ACSL1, ACTG1, ACTR3, ADAM9, ADRM1, ADSS2, ANO6, ANP32E, ANXA2, ANXA7, AP2B1, APLP2, ARCN1, ARF4, ARHGAP11A, ARL6IP1, ARL6IP5, ASF1A, ASF1B, ASH2L, ATP13A3, ATP1A1, ATP1B1,
ATP2A2, ATP6V0E1, ATP6V1A, ATP6V1B2, AURKA, AZIN1, BCLAF1, BIRC3, BRIX1, BSG, BZW1, C1D, CALU, CAP1, CAPRIN1, CCND2, CCR7, CCT2, CCT5, CCT6A, CD58, CD80, CDC42SE2, CDC50A, CISD2,
CLDND1, CLTC, CMPK1, CRYBG1, CSDE1, CTNNB1, CTSA, CTSC, CXCL10, CYLD, DAD1, DAZAP2, DDX3X, DDX50, DEPDC1, DLD, DNAJA1, DNAJB11, DNAJC3, DYNLL1, EEF1A1, EIF4G2, EIF5, EIF5AL1, ELOVL5,
ENTPD1, ERAP1, ERH, EXO1, EXOC5, EZH2, FAM111B, FNDC3A, FTL, FUS, GANAB, GAPDH, GBP4, GBP6, GDI2, GLYR1, GOSR1, GPI, GPX4, GRAMD2B, GSR, GSTP1, GTPBP4, H2AC21, H2AZ1,
H2BC12, H4C8, HBS1L, HDAC1, HIF1A, HIPK1, HLA-DMA, HLA-DPA1, HLA-DPB1, HLA-DQA1, HLA-DQB1, HLA-DRA, HMGB1, HMGB2, HNRNPAB, HNRNPC, HNRNPH1, HSP90AA1, HSP90AB1, HSP90AB3P, HSP90B1, HSPA4L, HSPA5, HSPA8, HSPA9,
HSPH1, HYOU1, IFIT3, ILF2, IPO7, ISG20L2, ITGA4, KEAP1, KIF5B, KPNA2, LAMP2, LAPTM4A, LBR, LDHA, LGALS1, LRRC59, M6PR, MACC1, MAGT1, MANF, MAPK1IP1L, MAPK9, METAP1, MMADHC, MORF4L2,
MPDU1, MSN, MT2A, MTREX, NAP1L1, NARS1, NCAPG, NFKB1, NFKB2, NOLC1, NOMO2, NOP56, NPLOC4, NPM1, NQO1, NSF, NSFL1C, NSUN2, NUF2, NUP188, NXF1, OAZ1, ODC1, PA2G4, PAFAH1B1,
PAPOLA, PCNA, PDIA3, PDIA4, PDIA6, PGRMC1, PHKB, PIR, PLAC8, PLP2, PNN, PNRC2, POLR2A, PON2, PPIAL4F, PPIAL4G, PPP2R1B, PPT1, PRC1, PRDX1, PRDX3, PRMT5, PRPF4, PSMA1, PSMA3,
PSMA4, PSMA6, PSMB2, PSMB3, PSMB4, PSMB7, PSMC1, PSMC2, PSMC3, PSMC4, PSMC5, PSMD1, PSMD11, PSMD12, PSMD14, PSMD3, PSMD4, PSMD7, PSPC1, PTP4A2, PTPN11, PTPRC, QKI, RAB10, RAB12,
RAB21, RAB5C, RABGGTB, RACGAP1, RAMAC, RBM39, RDH10, RFX5, RO60, ROBO1, RPN1, RRM2, SAR1B, SEC11C, SEC22B, SEC31A, SEM1, SEPTIN2, SERBP1, SGMS1, SHCBP1, SKA2, SKP2, SLC16A1, SLC5A6,
SMARCA2, SMC4, SMU1, SNORD26, SNORD45A, SNORD74, SOD1, SQSTM1, SRGN, SRP68, SRPRA, SSB, SSR1, STARD7, STIP1, STK4, STT3A, SUCLA2, SUPT16H, SURF4, SUZ12, TBK1, TBL1XR1, TCP1, TEX11,
TFDP1, TFRC, TIA1, TIMP1, TM9SF3, TMBIM6, TMEM109, TMX1, TNPO1, TUBA8, TXLNA, TXNL1, TXNRD1, UBA3, UBAP2L, UBD, UBE2G1, UBE2Z, UBQLN1, UBXN4, UCHL1, UHMK1, UTP4, VBP1, VCAM1,
VCP, VDAC3, WDR1, WDR43, XPO1

Down-regulated or lower (295):
ACADM, ADAR, AFTPH, AICDA, AKAP11, ALDOC, ALOX5AP, ANXA6, AP1G1, AP3M1, APEH, ARF3, ARHGAP18, ARHGAP30, ASNS, ATAD1, ATP5F1D, ATP5MF, ATP6V1C1, BHLHE40, BLNK, BNIP3L, BTG1, BTK, BTLA,
C11orf58, CAB39, CCNG1, CCNI, CD22, CD37, CD44, CD48, CD69, CDC23, CDCA7L, CDV3, CHI3L2, CHORDC1, CKS1B, CORO1A, COX8A, CPNE1, CREB5, CSNK2B, CYFIP2, CYTIP, DARS1, DBI, DCP2,
DENND2D, DEPDC1B, DHCR24, DOCK8, DPM1, DPYSL2, DST, DUSP10, DUSP5, EEF1G, EGR2, EI24, EIF1, EIF2A, EIF3A, EIF3H, EIF3L, EIF4B, EIF4G3, ELF1, ELL2, ERO1A, ERRFI1, ETS1, FADS2,
FAM107B, FAM120A2P, FAM9C, FCER2, FCMR, FDFT1, FGR, FKBP8, FYN, GAGE13, GAGE2B, GAGE2E, GARS1, GLCCI1, GLDC, GPD2, GRN, GTF3A, H1-2, H1-3, H1-4, H2AC6, H2AC7, H2BC13, H2BC14,
H2BC18, H2BC4, H3C11, H3C2, H3C4, H3C8, H4C3, HAUS4, HECW2, HERPUD1, HHEX, HLA-A, HLA-B, HLA-E, HLA-G, HMGCS1, HNRNPA3, HTT, HVCN1, IKZF2, IL2RG, IL32, IRAG2, IREB2, ITGB7,
JAK1, JCHAIN, KHDRBS1, LAPTM5, LAT2, LCP1, LGTN, LNPEP, LPXN, LSM4, LSP1, LTA4H, LY86, MAPKAPK2, MDH1, MDH2, MFN1, MFSD1, MIF, MRPS10, MRPS15, MS4A1, MSL2, MTPN, MYC,
MYCBP2, MYO1G, NCAPD2, NCKAP1L, NIPA2, NR3C1, NRN1, NUDT4, OXA1L, P2RY8, PABPC1, PALM2AKAP2, PAN3, PBX3, PCM1, PCNP, PDLIM1, PFKFB4, PGK1, PHB2, PIP5K1B, PLCG2, PLEK, PLXNC1, PPP1R15A,
PRDX6, PRKAA1, PRKAR1A, PRKCH, PTEN, PTGES3, PTMA, PTPN6, RAB7A, RACK1, RAN, RASA1, RASSF2, RDH11, REL, RGS1, RHOA, RMRP, RPL10A, RPL11, RPL13A, RPL18, RPL18A, RPL21, RPL23,
RPL23A, RPL24, RPL26, RPL27, RPL29, RPL3, RPL30, RPL31, RPL35, RPL37A, RPL38, RPL39, RPL4, RPL7, RPL7A, RPL8, RPL9, RPLP0, RPLP1, RPLP2, RPS10, RPS11, RPS12, RPS14, RPS15,
RPS15A, RPS16, RPS17, RPS18, RPS19, RPS2, RPS20, RPS21, RPS26, RPS26P11, RPS27, RPS27A, RPS28, RPS3, RPS3A, RPS5, RPS6, RPS8, RPS9, RPSA, SARS1, SCD, SELENOH, SEPTIN9, SERP1,
SH3BGRL, SHMT2, SLAIN1, SLAMF6, SLAMF7, SLC12A6, SLC25A5, SLC25A6, SLC2A3, SLC38A2, SLC7A5, SLC9A7, SNORD116-14, SNORD116-15, SNORD116-19, SNORD33, SSBP2, SUB1, TAF15, TARDBP, TARS1, TCF12, TIPARP, TMED9, TMEM131L,
TMSB10, TMSB4X, TNFAIP3, TNFRSF13B, TP53, TPT1, TRAPPC1, TRAPPC5, TRIP13, TSPAN3, TTC39C, TUG1, TXNDC12, TXNDC5, TXNIP, UBC, UCHL5, UGT2B15, UQCRC2, WARS1
